Organism: Rattus norvegicus
Source: Enrichr library DrugMatrix
Set type: genes differentially expressed in rat or human cells and tissues after a compound
Resource: https://ntp.niehs.nih.gov/drugmatrix/

Up-regulated or higher (322):
Abcb11 Abcc2 Abhd14b Abhd2 Acaa1b Acaa2 Acadm Acta2 Adi1 Adprs Adtrp Auh Ahcy Ak3 Akr1a1 Akr1c14 Akr7a3 Alad Amacr Anapc5 Ang Apcs Apoa1 Apoa2 Apoc1
Apoe Arf4 Arl8b Asgr1 Atosa Atp5f1d Atp5mc1 Atp5mc2 Atp5pb Atp5po Atp6v0b Atp6v1f Bcap31 Bri3 C13h1orf115 C1qa C1qb C5h1orf210 Ca3 Ca5a Cavin3 Ccdc47 Ccl6 Cd302 Cd3d
Cd74 Cdc42 Cdc50a Cdo1 Cebpa Cela1 Cept1 Cert1 Cfi Cideb Cisd1 Cldn3 Clec4f Cnpy3 Copa Copb2 Cope Cops9 Cox5a Cp Cpq Creld2 Crem Crym Cuta
Cxxc5 Cycs Cyp2c11 Cyp2c6 Cyp3a18 Cyp3a23-3a1 Cyp51 Cyp7a1 Dcxr Ddx1 Decr1 Dennd5a Depp1 Derl1 Dhtkd1 Dmgdh Dnaja2 Dnajb9 Dsp Ebpl Eef2 Ei24 Eif5 Emc3 Enpep
Enpp2 Ephx1 Etf1 Ethe1 Exosc4 Fabp7 Fam111a Fam98a Fbxw11 Fcgrt Fgfr2 Fmo1 Fmo3 Fndc3a Fth1 Gadd45gip1 Gamt Gbe1 Gch1 Gclm Gdi2 Gjb1 Grhpr Grpel1 Gsr
Gsta2 Gstm1 Gstt1 Guk1 Hacl1 Hao2 Herpud1 Hmgcr Hmgcs1 Hmgn1 Hp Hsd17b2 Hsd17b6 HSD3B Hsd3b7 Hspa5 Hspa8 Icam1 Idi1 Itih3 Ivns1abp Jade1 Jagn1 Jpt2 Kdelr2
Lamp1 Lamp2 Lamtor2 Lcat Ldhal1 Lgals3bp Lipc LOC100910973 LOC366772 Lrp11 Macrod1 Manf Marchf6 Mbl1 Mpc1 Mpnd Mpst Mrpl32 Mrpl43 Msmo1 Mst1 Mtarc2 Mtch2 Mvd Mxd4
Myd88 Ndufa3 Ndufa5 Ndufb8 Necap1 Nfe2l2 Nfib Nherf1 Ninj1 Nipsnap3a Nit2 Nme2 Npm1 Nr0b2 Nr1i2 Nsdhl Nt5e Nudt16l1 Osbpl9 P4hb Papss2 Pbld1 Pcbp1 Pdia3 Pdia4
Pdpk1 Pemt Pfdn5 Plau Plbd2 Plg Pole4 Ppm1a Ppp1ca Ppp2r1b Ppp2r5e Ppp3r1 Prdx1 Prdx2 Prdx4 Prkd3 Proc Psma1 Psma4 Psma6 Psmb7 Psmb9 Psmc1 Psmd4 Psme1
Pttg1ip Puf60 Qprt Rack1 Raly Rarres2 Rbm25l1 RGD1563521 RGD1564906 RGD1565157 RGD1565889 Rmdn3 Rnasek Rnf19a Rnf5 Rnls Rpl10 Rpl18 Rpl6 Rps10 Rps11 Rps19 Rpsa RT1-Da Sar1b
Sc5d Sdf4 Sec11a Sec23b Secisbp2l Selenow Sephs2 Serpina10 Serpina3m Shmt2 Sigmar1 Slc10a1 Slc22a1 Slc2a2 Slc37a4 Slc40a1 Slc4a4 Slc6a13 Smim14 Snrpel1 Snx3 Sod1 Spp2 Srd5a1 Ssr2
Ssr3 Stac3 Stbd1 Stmp1 Stradb Stt3b Sub1 SULT1C1 Sult1e1 Sult2a1 Swi5 Tagln2 Tarbp2 Timm23 Timm8a1 Tmbim6 Tmed2 Tmed9 Tmem176a Tmem205 Tmem50a Tmem53 Tpt1 Tram1 Trappc5
Trim27 Trir Tspan12 Ttc1 Tusc3 Txn1 Ubqln1 Ubr7 Ugp2 Upb1 Uqcrc2 Urah Urod Usp18 Vegfa Vps29 Vtn Wbp1l Wbp2 Xirp1 Xylb Yipf5

Down-regulated or lower (278):
Aadat, Abcc6, Acadl, Acadvl, Acox1, Acsl1, Actl6a, Acy1, Acyp1, Adh1c, Adhfe1, Adipor2, Adora3, Aif1, Akr1d1, Alb, Aldh3a2, Ammecr1l, Anapc11, Anapc2, Apoa5, Aqp5, Arap1, Arhgef28, As3mt,
Asgr2, Tat, Atp1b1, Atp5f1a, Atp5mc3, Avpr1a, Babam2, Banf1, Bkgd, Bmal1, Btf3, Btg2, C18h18orf32, C3, C4bpa, C5l1, Capn15, Ccz1, Cd14, Chst10, Clpx, Cmbl, Comt, Cops4, Cox17,
Cox7b, Cpb2, Cul3, Cyb5a, Cyp17a1, Cyp2a2, Cyp2e1, Cyp2f4, Dapk1, Ddx6, Dgat2, Dnajc15, Dnajc3, Uox, Dpyd, Dram2, Dus1l, Dusp2, Ece1, Echdc1, Echs1, Eef1b2, Ehd1, Eif3h, Esd,
Etfb, Faap24, Fabp1, Fads1, Fahd2a, Fam120a, Fasn, Fetub, Fst, Ftcd, G0s2, G6pc1, Gars1, Gc, Gclc, Gda, Gdf15, Ghdc, Gldc, Glod5, Gls2, Glyatl2, Gnmt, Gpalpp1, Gsta3,
Gstt3, Haao, Hadh, Hadhb, Hhex, Hibadh, Hmga2, Hnrnpk, Hpn, Hrg, Hsd17b10, Hspb3, Hspe1, Ibsp, Inhbe, Insig2, Irf9, Itih4, Jtb, Katnbl1, Kcna2, Kgd4, Kmo, Kmt2b, Ldha,
Lman1, LOC120101643, LOC302085, Luc7l2, Mag, Mal2, Marveld1, Mat1a, Mcee, Mdh2, Me1, Med1, Mgat3, Mgat4b, Mgst1, Mif, Mmp2, Mrpl16, Mrpl30, Mrpl42, Mrps33, Mrps35, Mrps5, Msrb1, Napa,
Ndufaf8, Ndufb7, Nlgn2, Nop9, Notch2, Nptxr, Nr1h3, Nr1h4, Nrep, Ola1, Orm1, Osgin1, Pabir1, Pacc1, Pah, Papss1, Pccb, Pck1, Pcsk7, Pecr, Peli1, Perp, Pgap6, Pgrmc1, Phb2,
Pigr, Pitpnb, Pkig, Pklr, Pmpca, Pmvk, Pnrc1, Pc, Polr2i, Pon1, Popdc2, Ppp1r3c, Ppp4r3a, Prelid1, Prodh1, Prodh2, Prph, Psma2, Psma5, Psmb3, Psmc2, Psmd13, Psmd2, Pts, Rab17,
Rab38, Ran, Rbis, Rbp1, Reep6, Rexo2, RGD1309362, Rmnd5a, Rnase4, Rpl10a, Rpl12, Rpl23, Rpl32, Rpl39, Rps15, Rps17, Rps20, Rps3a, Rps5, Rps6, Rps8, Rrp7a, Samm50, Scn4a, Sdhb,
Selenbp1, Selenop, Serpina3c, Serpina3n, Serpind1, Serping1, Sert1, Sf3b2, Slc19a2, Slc22a18, Slc25a25, Slc25a30, Slco2b1, Slpi, Smad5, Sparc, Sptbn1, Srsf5, Ssna1, St3gal6, Stat3, Sult1a1, Sumo3, Tacr1, Taf11,
Tars1, Tcea3, Tcp1, Tgm2, Timm10, Tln2, Tm4sf4, Tmem14c, Tmem150a, Tmem223, Tmem256, Tmpo, Tnfaip1, Tnfsf12, Tst, Tubb4b, Ubl3, Ugdh, UGT1A6, Ugt2b15, Uqcrh, Vkorc1, Vps51, Vrk3, Wdr83os,
Zfand6, Zfhx4, Zfp36l1

Set: Promethazine-2.3 mg/kg in Saline-Rat-Liver-1d
